Gene set: CPC015 HT29 6H-thiothixene-10.0
Species: Homo sapiens
Database: Enrichr library LINCS L1000 Chem Pert
Set type: genes differentially expressed after treatment with a drug or compound
Resource: https://clue.io/

Up-regulated or higher (56):
- ABL1 (ABL proto-oncogene 1, non-receptor tyrosine kinase)
- ADH5 (alcohol dehydrogenase 5 (class III), chi polypeptide)
- AKR1C3 (aldo-keto reductase family 1 member C3)
- AKT3 (AKT serine/threonine kinase 3)
- AMZ2 (archaelysin family metallopeptidase 2)
- ANXA2P1 (annexin A2 pseudogene 1)
- ANXA2P2 (annexin A2 pseudogene 2)
- ARHGAP28 (Rho GTPase activating protein 28)
- BATF (basic leucine zipper ATF-like transcription factor)
- BRD3OS (BRD3 opposite strand)
- C5 (complement C5)
- CA12 (carbonic anhydrase 12)
- CACNA1D (calcium voltage-gated channel subunit alpha1 D)
- CBFA2T2 (CBFA2/RUNX1 partner transcriptional co-repressor 2)
- CD33 (CD33 molecule)
- CFAP45 (cilia and flagella associated protein 45)
- CHRDL1 (chordin like 1)
- CLPX (caseinolytic mitochondrial matrix peptidase chaperone subunit X)
- COPA (coat protein complex I subunit alpha)
- CRISP1 (cysteine rich secretory protein 1)
- CRYGB (crystallin gamma B)
- CRYGC (crystallin gamma C)
- DDR2 (discoidin domain receptor tyrosine kinase 2)
- DICER1 (dicer 1, ribonuclease III)
- DLGAP1 (DLG associated protein 1)
- DNMT3L (DNA methyltransferase 3 like)
- DSG2 (desmoglein 2)
- EI24 (EI24 autophagy associated transmembrane protein)
- FOXC2 (forkhead box C2)
- GJD2 (gap junction protein delta 2)
- GNB5 (G protein subunit beta 5)
- HSPH1 (heat shock protein family H (Hsp110) member 1)
- IGHM (immunoglobulin heavy constant mu)
- KAT6A (lysine acetyltransferase 6A)
- MELK (maternal embryonic leucine zipper kinase)
- MNAT1 (MNAT1 component of CDK activating kinase)
- MTHFD2 (methylenetetrahydrofolate dehydrogenase (NADP+ dependent) 2, methenyltetrahydrofolate cyclohydrolase)
- NAXD (NAD(P)HX dehydratase)
- NOTCH1 (notch receptor 1)
- OXA1L (OXA1L mitochondrial inner membrane insertase)
- RFPL2 (ret finger protein like 2)
- RFX1 (regulatory factor X1)
- SIRT3 (sirtuin 3)
- SMC1A (structural maintenance of chromosomes 1A)
- SMYD3 (SET and MYND domain containing 3)
- SPINK2 (serine peptidase inhibitor Kazal type 2)
- STX1A (syntaxin 1A)
- TAX1BP1 (Tax1 binding protein 1)
- ZNF839 (zinc finger protein 839)
- ZNF93 (zinc finger protein 93)
- ZNHIT1 (zinc finger HIT-type containing 1)
- ZNRF4 (zinc and ring finger 4)
- ZPBP (zona pellucida binding protein)
- ZRSR2 (zinc finger CCCH-type, RNA binding motif and serine/arginine rich 2)
- ZSCAN12 (zinc finger and SCAN domain containing 12)
- ZSCAN16 (zinc finger and SCAN domain containing 16)

Down-regulated or lower (21):
CAPN10, CTTN, HNRNPL, EED, CD320, ADK, IMPG1, AURKA, NPBWR2, NRIP1, AQP1, IFNA2, TGFBR2, CLDN7, ADCK2, FEZ2, FAM234B, HSD17B12, CTNND1, IFT81, ZMYM2
